Profiling Control Carmil3-Deficient 4T1 GSE122378 1
Mus musculus, Enrichr library RNAseq Automatic GEO Signatures Mouse

Study: GSE122378
Set type: genes differentially expressed between conditions of a GEO RNA-seq study

Up-regulated or higher (250):
Usp43, Adss1, Bcl6, Cbr2, Mfhas1, Glrx, Ppl, Slc16a2, Zc3h12a, Ccdc9b, Smad3, Neurl1b, Ogdhl, Pakap, Ube2h, Dio2, Cp, Cebpd, Serpinf1, Adamts14, Cntnap1, Lipn, Tinagl1, Camk2g, Atf5,
Tgfbr3, Shox2, Gpnmb, Znrf2, Noxa1, Cirbp, Rassf2, Cth, Otos, Gm8113, Gchfr, Adgrb2, Gamt, Itga7, Mgst1, Col23a1, Il6st, Zcchc24, Steap4, Sox4, Ikzf2, Adamts7, Plag1, Tnfrsf9, Alcam,
Nfkbia, Flt1, Mmp9, Flywch2, Ca13, Dusp4, Txnip, Slc22a23, Nos2, Osmr, Pfkfb3, Pros1, Sema6d, Ptpn13, Gimap5, Glis3, Nlrc3, Bahcc1, Saa3, Sytl1, Tsc22d1, Oaf, Tpi1, Neurl3, Add2,
Bbln, Ccnb1ip1, Abcg2, Ptpn22, Col8a1, Plk2, Mfge8, Gsta4, Camk1d, Ptges, Plat, Dnase2b, Ero1a, Dab2, Adh7, 1700024B05Rik, Lrig1, Hp, C1ra, C1rl, Tspan5, Dclk1, Ppp4r2, Mmp13, Ube2ql1,
Faah, Gm9732, Enpp2, St6galnac2, Trp53inp1, Bmal1, Epha4, Aqp1, Dusp10, Lrch1, Add3, Jak2, Itgb3, Arl6ip5, Zbtb7c, Rbmx, Arhgap18, Nrip1, Scara5, Hk2, Wnt6, Prex1, Lacc1, Etl4, Loxl3,
Cxcl1, C3, Gng2, Glrp1, Slco2a1, Antxr1, Axl, Vcam1, Selp, Coro2b, Cd47, Gas7, Bcl2l11, Sfrp1, Fcgrt, Ggh, Selenow, Rfk, Hpse, Ccnd1, Sord, Podxl, Csf3, Tns4, Casp12,
Rab6b, Zhx1, Sele, Tgfa, Sox9, Lcn2, Dcbld2, Lmo7, Stc1, Mxd3, Samsn1, Elf3, Socs5, Sgms2, Ift80, Zfp599, Pdgfra, Cxcl5, Socs3, Upp1, Prss12, Ltbp2, Zmat4, Akr1b8, Tes,
C1s2, Mex3a, Wnt10a, Nppb, Grcc10, Csf1, Dnm1, Pkdcc, C1s1, Ttyh2, H2-T23, Mapt, S100a4, Arhgef25, Tmem176a, Sema3b, Ccrl2, Ccl20, Atp6v0e2, Ccl2, P4ha1, Snn, Pign, Pim1, Ltbp4,
Itpripl2, Arhgdib, B4galnt4, Nr2f1, Mlxip, Eno2, Slc43a2, Aldh3a1, Nfkbiz, Ckap2l, Relch, Espnl, Frmd4a, Thbs2, Map3k6, Fosl1, Ifitm3, Pou2f2, Gstm1, Rgma, Sik1, Etv5, Mefv, Lama4, Kitl,
Maml2, Cxxc4, Gstm5, Il17rd, Wwtr1, Pim2, Cyp2c55, Nadk, Tmem176b, Zcchc2, Rtkn2, Jun, Akr1c12, Enah, P3h2, Esd, Cdc42ep3, Galnt15, Mt2, Bcl3, D030025P21Rik, Syt17, Rnd3, Mllt3, Zc3h13

Down-regulated or lower (250):
Masp1, Fgfbp1, 4930523C07Rik, Hsph1, Nqo1, Matn2, Slc4a5, Dapk2, C130074G19Rik, Col7a1, Lamb3, Idi1, Galnt7, Moxd1, Ptgr3, Susd1, Bnc1, Akip1, Arap2, Snrpn, Cldn3, Myo5b, Itgb1, Col6a1, Hmgcs1,
Erbb3, Anxa3, Baiap2l1, Itgb5, Ankrd44, Olfm1, Ass1, Ubxn2a, P2ry14, Pdzrn3, Angpt1, Arhgef16, Msmo1, Piezo2, Wnt7a, Zfp185, Sdc1, Inpp4b, Mfap3l, Prss23, Rps6ka6, Krt80, Tmem54, Hmgcr, Fut8,
Npr3, Nckap1l, Syt13, Wwc2, Gfod1, Inava, Nuak1, Ccn2, Cyp51, Lsr, Prickle1, Gjb3, Serpinb5, Scd1, Cav1, Map7, Mal2, F2rl1, Esrp1, Sqle, Gpc4, Dsg2, Bmp7, Tjp2, Arhgef28,
Gpm6b, Pdgfrb, Cd300lb, Card10, Ptgs1, Spns2, Chd9, Rdh11, Uaca, Ubqln2, Sec14l2, Cdkl2, Hspa4l, Epha1, Dmxl1, Shtn1, Nostrin, Kcnk1, Dhcr24, Arhgap31, Lipg, Pmepa1, Alpl, Scn5a, Rnf128,
Thbs1, Fdft1, Ifit2, Fzd3, Tacstd2, Rnf113a2, B4galt6, Dock8, Grhl2, Fermt1, Rdh10, Ngfr, Ckap4, Ripk4, Slc4a11, Pla2g4a, Marcks, Hes1, Odaph, Fgfr1, Nt5e, Krt8, Ephb6, Olfml2b, Pwwp3b,
Mpzl2, Arrb1, Dsp, Inhba, Atg9b, Niban1, Pdgfb, St14, Igf2bp1, Insig1, Phactr1, Anxa6, Ptgs2, Ndrg2, Perp, Map2, Gprin3, Plcg2, Tgfb2, Rasef, Ehd4, Pik3r2, Slc4a4, Wdr36, Lratd2,
Sh3d19, Mal, Krt14, Gpa33, Sema4d, Lgr6, Krt7, Col6a2, Plvap, Dsc2, Irf6, Cx3cl1, Styxl2, Pard6b, Psd3, Hsd17b7, Prom2, Tnc, Pcdh1, Mpped2, Efnb2, Lama3, Nsdhl, Kmt5a, Slco4a1,
Retreg1, Myh14, Ap1m2, Ets2, Tnnt2, Sertad4, Dock5, Dusp9, 2510009E07Rik, Marveld2, Socs2, Kank4, Ccn4, Mapkapk3, Tmprss11e, Rap1gap2, Msln, Dnmt3a, Kctd12b, Sh3rf1, Krt18, Fzd6, Ttc9, Gsn, Spata13,
Lamc2, Cldn4, Lss, Rgl1, Shroom2, Pthlh, S100a8, Lpcat2, Scd2, Endod1, Mindy3, Tnk1, Arfgef3, Pds5a, Stom, Me1, Cib2, Skil, Foxf1, Sorcs2, Mfsd6, Csgalnact1, Fdps, Trp53i11, Ankrd1,
Chrnb1, Hhip, Gvin2, Ccn1, Acap1, Lats2, Nipal2, Emilin2, Susd4, Cdh1, Rflnb, Itga8, Col1a1, Postn, Cables1, Dynap, Lad1, Lgalsl, Cndp2, Epcam, Macc1, Hlf, Snx13, Cldn7, Fam167a
